Set: CRCGN016_MCF10A.WT.HP_24H:J15
Species: Homo sapiens
Database: Harmonizome dataset Carcinogenome Chemical Perturbation Carcinogenicity Signatures
Description: furan 10.53 um perturbation at 24 h in MCF10A.WT.HP (Carcinogenome)
Set type: small molecule perturbation
Association: gene-small molecule perturbation associations by differential expression of gene following small molecule perturbation
Measurement: gene expression by L1000 assay

Increased expression (19):
- ACAA1 (acetyl-CoA acyltransferase 1)
- P4HA2 (prolyl 4-hydroxylase subunit alpha 2)
- CCP110 (centriolar coiled-coil protein 110)
- AGR2 (anterior gradient 2, protein disulphide isomerase family member)
- EDEM1 (ER degradation enhancing alpha-mannosidase like protein 1)
- TBX2 (T-box transcription factor 2)
- HBA1 (hemoglobin subunit alpha 1)
- ADGRE5 (adhesion G protein-coupled receptor E5)
- FZD7 (frizzled class receptor 7)
- SNAP25 (synaptosome associated protein 25)
- HSD17B11 (hydroxysteroid 17-beta dehydrogenase 11)
- VAV3 (vav guanine nucleotide exchange factor 3)
- NEFM (neurofilament medium chain)
- STMN2 (stathmin 2)
- WIF1 (Wnt inhibitory factor 1)
- IGF2BP2 (insulin like growth factor 2 mRNA binding protein 2)
- CADM1 (cell adhesion molecule 1)
- TASP1 (taspase 1)
- DHRS2 (dehydrogenase/reductase 2)

Decreased expression (8):
SLC7A5 UBE3C LAP3 SGK1 TARBP1 TIMM17B MSN HTRA1
